# LJP005 PC3 24H-SAR-245408-10

Organism: Homo sapiens
Source: Enrichr library LINCS L1000 Chem Pert
Set type: genes differentially expressed after treatment with a drug or compound
Resource: https://clue.io/

Up-regulated or higher (118):
- RFNG (RFNG O-fucosylpeptide 3-beta-N-acetylglucosaminyltransferase)
- JAM3 (junctional adhesion molecule 3)
- SHMT2 (serine hydroxymethyltransferase 2)
- TARS1 (threonyl-tRNA synthetase 1)
- GADD45A (growth arrest and DNA damage inducible alpha)
- YARS1 (tyrosyl-tRNA synthetase 1)
- ABAT (4-aminobutyrate aminotransferase)
- CBS (cystathionine beta-synthase)
- MTHFD2 (methylenetetrahydrofolate dehydrogenase (NADP+ dependent) 2, methenyltetrahydrofolate cyclohydrolase)
- KLF4 (KLF transcription factor 4)
- STC2 (stanniocalcin 2)
- KLK6 (kallikrein related peptidase 6)
- SERPINE1 (serpin family E member 1)
- ARHGEF2 (Rho/Rac guanine nucleotide exchange factor 2)
- TNFRSF11B (TNF receptor superfamily member 11b)
- EIF4EBP1 (eukaryotic translation initiation factor 4E binding protein 1)
- CHAC1 (ChaC glutathione specific gamma-glutamylcyclotransferase 1)
- SERPINB2 (serpin family B member 2)
- PTGS2 (prostaglandin-endoperoxide synthase 2)
- HEBP2 (heme binding protein 2)
- EGFR (epidermal growth factor receptor)
- PPARD (peroxisome proliferator activated receptor delta)
- HMOX1 (heme oxygenase 1)
- ASNS (asparagine synthetase (glutamine-hydrolyzing))
- SQSTM1 (sequestosome 1)
- XBP1 (X-box binding protein 1)
- TAC1 (tachykinin precursor 1)
- IARS1 (isoleucyl-tRNA synthetase 1)
- IL1RN (interleukin 1 receptor antagonist)
- CTH (cystathionine gamma-lyase)
- VEGFA (vascular endothelial growth factor A)
- FLRT3 (fibronectin leucine rich transmembrane protein 3)
- EIF2S2 (eukaryotic translation initiation factor 2 subunit beta)
- SLC38A1 (solute carrier family 38 member 1)
- ISG20 (interferon stimulated exonuclease gene 20)
- GULP1 (GULP PTB domain containing engulfment adaptor 1)
- MYRF (myelin regulatory factor)
- EPRS1 (glutamyl-prolyl-tRNA synthetase 1)
- PRAF2 (PRA1 domain family member 2)
- XPOT (exportin for tRNA)
- UPP1 (uridine phosphorylase 1)
- SEMA3B (semaphorin 3B)
- MAST4 (microtubule associated serine/threonine kinase family member 4)
- CEBPG (CCAAT enhancer binding protein gamma)
- MME (membrane metalloendopeptidase)
- IL6 (interleukin 6)
- CD55 (CD55 molecule (Cromer blood group))
- MKNK2 (MAPK interacting serine/threonine kinase 2)
- RBP4 (retinol binding protein 4)
- HMGA1 (high mobility group AT-hook 1)
- PJA1 (praja ring finger ubiquitin ligase 1)
- SCG5 (secretogranin V)
- HBEGF (heparin binding EGF like growth factor)
- LARP6 (La ribonucleoprotein 6, translational regulator)
- GPM6B (glycoprotein M6B)
- ZSCAN18 (zinc finger and SCAN domain containing 18)
- COL9A3 (collagen type IX alpha 3 chain)
- NFIL3 (nuclear factor, interleukin 3 regulated)
- TSC22D3 (TSC22 domain family member 3)
- FN1 (fibronectin 1)
- RYBP (RING1 and YY1 binding protein)
- PPP1R15A (protein phosphatase 1 regulatory subunit 15A)
- SLC7A5 (solute carrier family 7 member 5)
- MARS1 (methionyl-tRNA synthetase 1)
- PSAT1 (phosphoserine aminotransferase 1)
- IGFBP3 (insulin like growth factor binding protein 3)
- TPPP3 (tubulin polymerization promoting protein family member 3)
- SARS1 (seryl-tRNA synthetase 1)
- GREM1 (gremlin 1, DAN family BMP antagonist)
- GFPT1 (glutamine--fructose-6-phosphate transaminase 1)
- MAL (mal, T cell differentiation protein (MAL blood group))
- AGT (angiotensinogen)
- SLC5A6 (solute carrier family 5 member 6)
- AARS1 (alanyl-tRNA synthetase 1)
- DUSP5 (dual specificity phosphatase 5)
- TPD52L1 (TPD52 like 1)
- PMAIP1 (phorbol-12-myristate-13-acetate-induced protein 1)
- NCAM1 (neural cell adhesion molecule 1)
- PEG3 (paternally expressed 3)
- OGT (O-linked N-acetylglucosamine (GlcNAc) transferase)
- PHGDH (phosphoglycerate dehydrogenase)
- TSPAN7 (tetraspanin 7)
- CARS1 (cysteinyl-tRNA synthetase 1)
- CXCL2 (C-X-C motif chemokine ligand 2)
- RPS11 (ribosomal protein S11)
- CAST (calpastatin)
- CXCL3 (C-X-C motif chemokine ligand 3)
- THBS2 (thrombospondin 2)
- DDIT4 (DNA damage inducible transcript 4)
- PCK2 (phosphoenolpyruvate carboxykinase 2, mitochondrial)
- LOC100499177
- PTGDS (prostaglandin D2 synthase)
- TCEA1 (transcription elongation factor A1)
- NPIPA1 (nuclear pore complex interacting protein family member A1)
- CDKN1A (cyclin dependent kinase inhibitor 1A)
- IFI27 (interferon alpha inducible protein 27)
- FKBP11 (FKBP prolyl isomerase 11)
- SLC7A11 (solute carrier family 7 member 11)
- GARS1 (glycyl-tRNA synthetase 1)
- SLC7A1 (solute carrier family 7 member 1)
- PDGFA (platelet derived growth factor subunit A)
- DDIT3 (DNA damage inducible transcript 3)
- CA2 (carbonic anhydrase 2)
- S100P (S100 calcium binding protein P)
- DSP (desmoplakin)
- PTX3 (pentraxin 3)
- ATF4 (activating transcription factor 4)
- ASS1 (argininosuccinate synthase 1)
- KLF2 (KLF transcription factor 2)
- NXN (nucleoredoxin)
- SIAH2 (siah E3 ubiquitin protein ligase 2)
- ENPP2 (ectonucleotide pyrophosphatase/phosphodiesterase 2)
- THBS1 (thrombospondin 1)
- SST (somatostatin)
- GOT1 (glutamic-oxaloacetic transaminase 1)
- MICALL1 (MICAL like 1)
- IL1B (interleukin 1 beta)
- SNHG32 (small nucleolar RNA host gene 32)

Down-regulated or lower (62):
- SKP2 (S-phase kinase associated protein 2)
- RRM2 (ribonucleotide reductase regulatory subunit M2)
- PLAGL1 (PLAG1 like zinc finger 1)
- ENO1 (enolase 1)
- SLC37A4 (solute carrier family 37 member 4)
- PBK (PDZ binding kinase)
- CRISP3 (cysteine rich secretory protein 3)
- GZMA (granzyme A)
- HOXA10 (homeobox A10)
- MKI67 (marker of proliferation Ki-67)
- HOXB6 (homeobox B6)
- CCNE2 (cyclin E2)
- VTCN1 (V-set domain containing T cell activation inhibitor 1)
- CXCL9 (C-X-C motif chemokine ligand 9)
- EPB41L2 (erythrocyte membrane protein band 4.1 like 2)
- TFAP2B (transcription factor AP-2 beta)
- ADD3 (adducin 3)
- KMO (kynurenine 3-monooxygenase)
- HOXB7 (homeobox B7)
- ABCC5 (ATP binding cassette subfamily C member 5)
- CP (ceruloplasmin)
- WWTR1 (WW domain containing transcription regulator 1)
- TRAPPC3 (trafficking protein particle complex subunit 3)
- ORC1 (origin recognition complex subunit 1)
- HSBP1 (heat shock factor binding protein 1)
- MSH2 (mutS homolog 2)
- DHX9 (DExH-box helicase 9)
- SPP1 (secreted phosphoprotein 1)
- STMN1 (stathmin 1)
- PTHLH (parathyroid hormone like hormone)
- PTGER4 (prostaglandin E receptor 4)
- SUB1 (SUB1 regulator of transcription)
- TNFSF10 (TNF superfamily member 10)
- CYBB (cytochrome b-245 beta chain)
- CD44 (CD44 molecule (IN blood group))
- PRRX1 (paired related homeobox 1)
- MMP9 (matrix metallopeptidase 9)
- SNX10 (sorting nexin 10)
- CDC25A (cell division cycle 25A)
- CXCL10 (C-X-C motif chemokine ligand 10)
- ETV1 (ETS variant transcription factor 1)
- GBP1 (guanylate binding protein 1)
- PLOD2 (procollagen-lysine,2-oxoglutarate 5-dioxygenase 2)
- OPN3 (opsin 3)
- TMEM158 (transmembrane protein 158)
- IGF2BP3 (insulin like growth factor 2 mRNA binding protein 3)
- KIF11 (kinesin family member 11)
- PIP (prolactin induced protein)
- CBR3 (carbonyl reductase 3)
- ASF1B (anti-silencing function 1B histone chaperone)
- ALDH7A1 (aldehyde dehydrogenase 7 family member A1)
- SPDEF (SAM pointed domain containing ETS transcription factor)
- FEN1 (flap structure-specific endonuclease 1)
- CCND3 (cyclin D3)
- DBI (diazepam binding inhibitor, acyl-CoA binding protein)
- CTSS (cathepsin S)
- MCM3 (minichromosome maintenance complex component 3)
- CDKN2C (cyclin dependent kinase inhibitor 2C)
- MNDA (myeloid cell nuclear differentiation antigen)
- MMP7 (matrix metallopeptidase 7)
- UBR7 (ubiquitin protein ligase E3 component n-recognin 7)
- KYNU (kynureninase)
